Gene list: ATR knockdown 96h MCF7
Species: Homo sapiens
Database: Enrichr library L1000 Kinase and GPCR Perturbations
Set type: genes differentially expressed after knockdown, knockout, mutation or overexpression of the named gene
Resource: https://clue.io/

Up-regulated or higher (300):
ACADM, ACOXL, ADAM18, ADAMTS13, ADRA1A, AGGF1, AGO4, AKIRIN1, ALG5, ANKMY1, AP5S1, AQP7, ASIC3, ASMT, ATP2B3, ATP6V1D, ATPAF2, ATXN3, AVEN, AVPR1A, AVPR2, BAK1, BCL2L11, BMP4, BZW2,
CA4, CACNA1G, CAPN10, CATR1, CCDC134, CCDC186, CCDC7, CDK9, CDKL3, CEP104, CGGBP1, CHRNB3, CLCN4, CLN8, CNTN5, COX5B, CRACDL, CSHL1, CT55, CTNS, CXADR, CYLD, DCTN1, DDR1-DT, DDX49,
DELEC1, DESI2, DGCR6L, DHODH, DIAPH2-AS1, DLGAP2, DNAJC16, DOCK5, EFNA4, EFNB1, ELL, ELOA2, ENO1, ENOX2, EPB41L4A-DT, EPN3, ERCC8, ERI3, EXOSC1, EXOSC7, EXTL3, FBXO38, FGF18, FGF21, FHIP2B,
FKBPL, FLJ11292, FN3K, FRY, GABARAPL1, GABRG3, GAD2, GADD45B, GGTLC1, GNAI1, GNB1L, GNL2, GOT1, GRM5, GTPBP10, GTPBP2, GUK1, H2AC18, H2BC11, H3C6, H4C8, HAVCR1, HBB, HES2, HEXA-AS1,
HKDC1, HMCES, HSBP1, HSPA13, HSPA9, HSPBP1, HTN1, HTR4, HTR7, IDH1, IFIT2, IFNA8, IFT54, IFT88, IL17A, IMPG2, INE1, INHBA, INSL6, IQCK, ITGB1, JAK3, KCNJ9, KCNQ1, KHDC1L,
KIAA1654, KIF25-AS1, KIR3DL3, KLHL35, KRT19, KRT33A, KRT34, LAMB4, LATS1, LCOR, LINC00474, LINC00588, LOC100130331, LOC100130741, LOC100287483, LOC257152, LOC647070, LRP12, LY6G6E, MAGEA8, MAL, MIP, MMP27, MRTFA, MTF1,
MUC4, MUSK, MYF5, MYO15A, NACA4P, NDUFAF5, NELL2, NF2, NOS3, NOVA2, NOX3, NRL, OAZ2, OCRL, ODAD2, OPRK1, OR10C1, OR2B2, OR2B6, OR3A1, OR7C1, OVOL2, OXCT1, PCDHA2, PCNX2,
PDPK1, PERP, PEX19, PFKFB3, PGK1, PHF20, PIGK, PIK3R4, PIM2, PKD2L2, PKDREJ, PLA2G2F, PLPPR3, PLXND1, POLR2A, PPP1R10, PPP1R37, PPP2R2D, PQBP1, PRAMEF12, PRKACA, PRKN, PRSS12, PSG11, PSORS1C1,
RAB9BP1, RAD21L1, RAPGEF3, RASGRP2, RBM34, RBX1, RCVRN, RGL2, RGS7, RPAP2, RPL13A, RPL24, RPL28, RPL3, RPS14, RPS28, RRAGB, SAA3P, SAGE1, SARDH, SCARB1, SEC22B, SERPINB1, SIAH1, SIRT4,
SLC1A4, SLC1A7, SLC2A5, SLC31A2, SLC35F5, SLC5A7, SLC66A3, SLC68A1, SLC6A9, SLCO1C1, SMG7-AS1, SMIM2, SMNDC1, SOAT2, SPACA1, SPAG11A, SPATA31F2P, SSTR1, SSUH2, SSX3, SSX7, STS, TAB1, TAS2R7, TBC1D12,
TBC1D29P, TBX6, TCF20, TEX41, TFAP2B, TIGD6, TIMM50, TLL2, TLR2, TMEM186, TNFRSF10D, TP53AIP1, TP53I11, TPT1, TRMT2B, TRPC5, TSC22D3, TTLL5, TUBGCP2, UBB, UBTD1, UNC13A, UQCRC2, URB1, VPS16,
VPS53, WASHC3, WDR46, WDR5B, WRN, WRNIP1, WSCD2, XYLB, ZC3H7B, ZIC4, ZKSCAN8, ZNF132, ZNF273, ZNF302, ZNF324, ZNF343, ZNF446, ZNF451, ZNF460, ZNF467, ZNF471, ZNF549, ZNF613, ZNF749, ZNF787

Down-regulated or lower (300):
KIF4A BCAN MAST2 GRIP1 MYL11 PYGO1 RRM1 GPATCH1 ST8SIA2 FRS2 SLC12A3 ZIM2 TIMELESS CNTFR RCE1 TUT4 SLC5A2 DUX1 TGFBRAP1 CEP41 DNM1 TAS2R8 EMC9 PPP1R3A CXCR3
DVL3 TEX10 CCDC30 SAV1 LBR KLKB1 H3-3B BIRC5 MAPK8IP1 IGKV1D-8 POLR1F OGG1 PMS2P2 STIL SMO CCDC71 RPL18 TTC38 SIX5 NPPA WDR62 MORC3 MEPE STRN GFI1B
GIPR RPS7 AKIRIN2-AS1 CAVIN1 CHRD GOLGA2P5 FASLG KCNAB2 YAF2 CRYGB GNAT3 EXTL1 CHAF1B SSR1 CCDC33 RBMY2FP HNRNPC TEX13A ZNF208 LOC100507284 PARP2 MS4A2 MAP3K10 DLEU1 PCMT1
HROB SAP30BP QRICH1 HSD17B3 DARS2 KANK1 TONSL SIK2 RAN GRAP USP18 CNGB3 BUB1 TMEM94 PPIA FBXW11 RASA1 S100A5 POLR2G MASP1 NECTIN1 HOXD12 NPHS2 PCDHGA3 PDXDC1
KIDINS220 CDC25C ME2 SPDEF MTMR8 GREB1 MYL3 FAM215A HGSNAT DMC1 AMBN ADAMTS7 ABCG5 IRF4 VRTN CENPA KMT2D WDHD1 BCL2L14 FZD5 CTNNAL1 FOXL2 CENPO TOR1A MYO7A
AURKC MIOS RPS6 KCNQ4 PIK3R2 NRDC KRT84 XBP1 KLK13 TRAF2 HLA-DRB6 SRSF7 SLC34A1 RPS3A TAP2 RECQL5 KCNJ5 GPR19 TRBC2 KRT83 PCDHGC3 FNDC8 KCNC2 CHRNE GFRA2
TBX4 GLYR1 NTAQ1 TRDMT1 DBH TTC27 NKG7 INSRR FBL SACK1E PYHIN1 PDE1B XCR1 CCZ1 C1QL1 CS NPHS1 RANBP3 CNDP2 ZNF362 ZMYM3 DDX28 OXT PBOV1 RPL11
NRAP B3GALNT1 SLITRK2 PIMREG RUBCN RYR1 SRSF2 PICK1 KRT36 NAA16 LTB4R2 FBXO5 DOCK10 TBL1Y MCM3 RFC1 MYCBP MAST1 NYX SPAG9 PEX3 SLC9A3 CNOT9 ELAPOR1 LIMK1
ENDOU SERPINF2 WDR76 MTNR1B PGAP2 LOC441601 EP300 KIF18B ZBTB7C PDX1 TNFSF11 RRS1 PRPS1L1 ONECUT1 TTC39A CMPK1 AMELY HIC1 RBL1 ATAD2 FZR1 PPP3CB POLQ BRF1 ABCA11P
ADGRD2 ALOX12B GTF3C2 IGHG1 BEGAIN KIF15 DERA MAPK1IP1L NCAPH2 EFCAB14 TSPY1 EXOC6B KLK12 PPP1R2C OTULINL RPLP0 NASP DSCC1 DNAAF8 NOD2 TMEM50A JRK FKBP9 NTN3 FKBP10
LRAT GRIK4 PLK4 PCYT1B MTMR4 ZNF646 PTGS2 UTP20 C3orf36 SIGLEC8 NET1 GPR135 USP39 CHMP4A XIST TLX1 TRIP6 SKAP1 BRCA2 PAX7 MFF SRGAP2 LRRC47 ICMT PRDM11
ALX3 CDK13 IFNG AGAP2 EPM2A ELK1 MCM6 SLC22A6 NUP85 GJC2 DLK2 FABP2 TMEM151B TAF4 MCM5 PTPN21 ABI2 CYSLTR2 RMND5B HEXB PDE6A CDC42EP2 JPH2 LMAN1L MEAF6
